# LJP005 HCC515 24H-roscovitine-10

Organism: Homo sapiens
Source: Enrichr library LINCS L1000 Chem Pert
Set type: genes differentially expressed after treatment with a drug or compound
Resource: https://clue.io/

Up-regulated or higher (51):
- ACKR3 (atypical chemokine receptor 3)
- APBB2 (amyloid beta precursor protein binding family B member 2)
- APLP2 (amyloid beta precursor like protein 2)
- ARL4C (ARF like GTPase 4C)
- ASNS (asparagine synthetase (glutamine-hydrolyzing))
- BCAM (basal cell adhesion molecule (Lutheran blood group))
- BEX1 (brain expressed X-linked 1)
- BGN (biglycan)
- CLU (clusterin)
- COL9A2 (collagen type IX alpha 2 chain)
- CX3CL1 (C-X3-C motif chemokine ligand 1)
- CYP4B1 (cytochrome P450 family 4 subfamily B member 1)
- DHCR24 (24-dehydrocholesterol reductase)
- DLK1 (delta like non-canonical Notch ligand 1)
- EPHX1 (epoxide hydrolase 1)
- H1-2 (H1.2 linker histone, cluster member)
- H2AC6 (H2A clustered histone 6)
- H2BC21 (H2B clustered histone 21)
- H2BC5 (H2B clustered histone 5)
- HEBP1 (heme binding protein 1)
- IGFBP3 (insulin like growth factor binding protein 3)
- IGKC (immunoglobulin kappa constant)
- IGL (immunoglobulin lambda locus)
- JUN (Jun proto-oncogene, AP-1 transcription factor subunit)
- LBH (LBH regulator of Wnt signaling pathway)
- LIMCH1 (LIM and calponin homology domains 1)
- LMO3 (LIM domain only 3)
- MGP (matrix Gla protein)
- MXRA5 (matrix remodeling associated 5)
- NDRG1 (N-myc downstream regulated 1)
- NFASC (neurofascin)
- NFATC3 (nuclear factor of activated T cells 3)
- NXN (nucleoredoxin)
- OXTR (oxytocin receptor)
- P4HTM (prolyl 4-hydroxylase, transmembrane)
- PCP4 (Purkinje cell protein 4)
- PDIA3 (protein disulfide isomerase family A member 3)
- PODXL (podocalyxin like)
- PROM1 (prominin 1)
- RBP1 (retinol binding protein 1)
- RHOB (ras homolog family member B)
- RRBP1 (ribosome binding protein 1)
- SCPEP1 (serine carboxypeptidase 1)
- SOX9 (SRY-box transcription factor 9)
- SUPV3L1 (Suv3 like RNA helicase)
- TNNT1 (troponin T1, slow skeletal type)
- TNS1 (tensin 1)
- UCHL1 (ubiquitin C-terminal hydrolase L1)
- UCP2 (uncoupling protein 2)
- UGDH (UDP-glucose 6-dehydrogenase)
- VEGFA (vascular endothelial growth factor A)

Down-regulated or lower (40):
- ANPEP (alanyl aminopeptidase, membrane)
- CD99 (CD99 molecule (Xg blood group))
- CDK1 (cyclin dependent kinase 1)
- CDKN3 (cyclin dependent kinase inhibitor 3)
- CHN1 (chimerin 1)
- CSGALNACT1 (chondroitin sulfate N-acetylgalactosaminyltransferase 1)
- CYTL1 (cytokine like 1)
- DMAC2L (distal membrane arm assembly component 2 like)
- DNM1L (dynamin 1L)
- EDNRB (endothelin receptor type B)
- FAR2 (fatty acyl-CoA reductase 2)
- GPM6B (glycoprotein M6B)
- HOXC10 (homeobox C10)
- IL6R (interleukin 6 receptor)
- INPP4B (inositol polyphosphate-4-phosphatase type II B)
- LPL (lipoprotein lipase)
- LRRC17 (leucine rich repeat containing 17)
- MAGEA12 (MAGE family member A12)
- MAGEA6 (MAGE family member A6)
- MTA1 (metastasis associated 1)
- NEDD9 (neural precursor cell expressed, developmentally down-regulated 9)
- NME4 (NME/NM23 nucleoside diphosphate kinase 4)
- NNMT (nicotinamide N-methyltransferase)
- NR3C1 (nuclear receptor subfamily 3 group C member 1)
- PBK (PDZ binding kinase)
- PDE4B (phosphodiesterase 4B)
- PRKACB (protein kinase cAMP-activated catalytic subunit beta)
- PSMD10 (proteasome 26S subunit, non-ATPase 10)
- RPL27A (ribosomal protein L27a)
- RPL38 (ribosomal protein L38)
- RPS11 (ribosomal protein S11)
- S100P (S100 calcium binding protein P)
- SCRG1 (stimulator of chondrogenesis 1)
- SLC37A4 (solute carrier family 37 member 4)
- STK10 (serine/threonine kinase 10)
- TFF1 (trefoil factor 1)
- TLE1 (TLE family member 1, transcriptional corepressor)
- TOP2A (DNA topoisomerase II alpha)
- UBE2S (ubiquitin conjugating enzyme E2 S)
- WNT5A (Wnt family member 5A)
